# GR-79236

Organism: Homo sapiens
Source: Enrichr library LINCS L1000 Chem Pert Consensus Sigs
Set type: genes differentially expressed after treatment with a drug or compound
Resource: https://maayanlab.cloud/sigcom-lincs/#/Download

Up-regulated or higher (243):
ADAM28, ADGRG6, AHSG, AKAP7, ALDH1A3, ANKRD12, APOD, AQP3, ASPH, ATAD2, ATP8B1, AURKB, AUTS2, BASP1, BCHE, BTG3, C1QB, C1R, C1RL, C1S, C2, C2CD5, C3, C4BPA, CADM1,
CASD1, CBS, CCL19, CCL4, CCL5, CCNA2, CCNB1, CCNE2, CCNF, CD83, CD8A, CDC14B, CDC7, CDH2, CFH, CFI, CHD1L, CHD7, CHI3L1, CILP, CKS2, CLEC2B, COL5A2, CP, CPE,
CRKL, CTNNA2, CX3CR1, CXADR, CXCL10, CXCL13, CXCL9, CYP2A6, CYP2C9, DDHD2, DIPK1A, DLX2, DNAJA1, DOCK9, DPYSL3, EFHD2, EGLN1, EIF4G1, EIF4G3, ELL2, EML4, ENAH, ESR1, ESRP1, EXOSC4,
FABP1, FABP7, FCGBP, FERMT2, FEZ1, FJX1, FNTA, FPR3, FST, FUBP1, GALNT12, GALNT2, GAS1, GBP1, GBP2, GNA13, GNAQ, GNG11, GNMT, GOLGA8A, GPM6B, GPRC5B, GRWD1, GTPBP4, GZMA,
GZMH, GZMK, HIPK3, HLA-DQB1, HOPX, HOXA5, HP, HSD11B1, HSPA2, HTRA1, ID1, IGF1, IGF2BP3, IKZF1, IL1RAP, IL6ST, IPO13, IRS2, JMJD6, KCTD12, KIAA0753, KIF18B, KIF1B, KIF5C, KLRK1,
KPNA2, KPNA4, LAPTM4B, LBP, LDHB, LPIN1, MAF, MAGEA12, MAGEA3, MAGEA6, MAP7, ME2, MEIS1, MERTK, MFAP2, MICAL2, MKNK1, MREG, MXRA7, MYBL1, MYO1B, NAA40, NAB1, NAT1, NBPF10,
NCK1, NELL2, NFATC3, NFIB, NLRP2, NOP2, NOTCH2NLA, NRN1, NUP62, PBX3, PC, PCOLCE, PCSK1, PEA15, PER3, PIP, PLAAT4, PLOD2, PLTP, PLXNA1, POLE2, PON2, PON3, PRAME, PRKCH,
PRKD3, PRRX1, PSMD2, PTGS2, PTHLH, PTPRD, PXDC1, QPCT, RARRES1, RASA1, RBKS, RHOBTB3, RNF167, RSRP1, SAMD4A, SCAF4, SCAND1, SCARB2, SCG5, SCGB2A2, SCYL2, SERPINB2, SERPINE2, SERPINF1, SERPING1,
SERPINI1, SETD6, SKP2, SLC20A1, SLC27A3, SLC2A5, SLCO2B1, SOHLH2, SPARC, SPINK2, ST6GAL1, STUB1, SYBU, SYNE1, TASOR, TCF4, TDO2, TENT4A, TF, TFPI2, TIMM22, TKTL1, TMEM14A, TMEM176A, TMEM45A,
TMT1A, TNC, TOX, TPD52, TPST2, TRIM44, TSPAN5, TTC17, TTC28, UBE2E3, UCHL1, VSIG4, VSNL1, WT1, YKT6, ZBTB20, ZCCHC24, ZFPM2

Down-regulated or lower (244):
ACOT9, ACTB, ADIRF, AFTPH, AGR2, AKAP8L, ALCAM, ALDH7A1, AMIGO2, ANO1, ANXA3, ANXA4, AOC1, AOPEP, APOBEC3A, ASNS, ATF3, ATP2B1, ATP5MC2, ATP5PD, ATP6AP2, ATP6V0B, ATP6V1G1, BIRC7, BLVRB,
BMP7, BST2, CA12, CACNA2D3, CAPNS1, CARMIL1, CCDC198, CCN1, CCN2, CCNB1IP1, CCND3, CCNG2, CD58, CDH16, CDK19, CDKN1A, CEACAM5, CHAC1, CHIC2, CHMP4A, CKM, CLDN4, CLIC4, CLTC, COL9A2,
COPG1, COX7A1, CRIP1, CRK, CSGALNACT1, CXCL5, DDIT4, DDX3Y, DEFB1, DNALI1, DNTTIP2, DPP4, DRAM1, DYRK3, E2F2, EDN1, EEF1A2, EGR3, EIF1AY, EIF2S3, EPS8, ETS2, EXT1, FCHO1, FLT1,
FXYD2, GADD45GIP1, GDF15, GMPR, GMPR2, GPC4, GRN, GSTP1, GULP1, HACD2, HADHB, HBB, HBD, HEBP1, HERC5, HERC6, HILPDA, HLA-B, HMOX1, HNMT, HOXC10, HSPA1A, HYOU1, IFI27, IFI44L,
IFIT1, IFIT3, IFITM1, IFITM3, IGFBP5, IGLL1, IMPA2, INSIG1, IRF9, ISCU, ISG15, IVNS1ABP, JAG1, JUP, KBTBD11, KCNJ15, KDM5D, KL, KLK10, KLK11, KLK8, KRT15, KRT16, KRT6A, LAMTOR3,
LARP6, LBH, LDLRAD4, LGALS3, LGR5, LPL, LXN, LY6D, MLPH, MME, MMP7, MRPS2, MSN, MSRA, MX1, NDUFA7, NEBL, NEDD9, NEFH, NPEPL1, NQO1, NQO2, NT5C2, OSBPL8, P4HB,
P4HTM, PAPSS2, PDLIM5, PELI2, PENK, PFKM, PIEZO1, PIGB, PIR, PITX1, PKN1, PLA1A, PLAC8, PLBD1, POLR2I, PPA2, PPP1CB, PPT1, PROM1, PTP4A3, RAC2, RAD23A, RBM3, RETREG1, RHCG,
RHOBTB1, RNASE2, RPS27L, RPS4Y1, RSL1D1, RSL24D1, S100A11, SCAF11, SCFD1, SCG2, SEC24D, SEC31A, SELE, SELENOW, SERPINB1, SERPINB5, SEZ6L2, SFN, SH2B2, SH3YL1, SIM2, SLC16A6, SLC19A2, SLC1A5, SLC2A1,
SLC39A4, SLC3A1, SLC7A11, SLC7A5, SLCO4C1, SLURP1, SNCAIP, SOCS3, SOX9, SPRY4, STN1, TAC1, TCL1A, TGFA, THBD, THBS1, TIMM9, TIMP1, TKT, TMEM147, TMEM158, TNFAIP6, TNFRSF14, TNFSF10, TNIP1,
TPP1, TRAPPC6A, TRIB1, TRIM22, TSPYL5, UBB, UBE3B, UBQLN2, UCP2, VEGFA, VWA8, WASHC4, XBP1, ZBED1, ZKSCAN1, ZMAT3, ZNF185, ZNF426, ZNF91
